# Pravastatin (sodium)_SNU-423

Organism: Homo sapiens
Source: Harmonizome dataset Tahoe Therapeutics Tahoe 100M Perturbation Atlas
Set type: drug perturbation
Association: gene-drug perturbation associations by differential expression of gene following drug perturbation
Measurement: gene expression by RNA-seq

Pravastatin (sodium) perturbation in SNU-423 cell line (Tahoe Therapeutics)

Increased expression (100):
TRIO, KCNMA1, NAV2, HSP90AB1, MYH9, PDE10A, RPS12, NAMPT, DCBLD2, NAP1L1, GOLGA4, DST, RPS8, RPS6, HNRNPA2B1, SPARC, OGA, MYOF, VIM, GBE1, RPL37A, SRGN, SMYD3, HSP90AA1, CDK19,
RPS3, ITGB1, RB1CC1, ESYT2, SERINC1, BIRC6, CENPF, PRELID2, WDFY1, PRKDC, UBA6, P4HA1, LRRFIP1, ZNF292, TRPM7, APLP2, EEF1A1, LCORL, PTMA, RPL26, BASP1, BCLAF1, YWHAZ, PNISR, SMC4,
SBF2, FLNB, EIF3A, UACA, ZFAND3, EGLN1, HNRNPU, KDM2A, MXI1, IGFN1, PRRC2C, GLS2, FMNL2, ARRDC3, IL1RAPL1, TMSB4X, NGLY1, HNRNPA1, IBTK, ATXN1, RPL9, NCKAP1, ASAP1, BACE2, ANXA5,
DAB2, RAI1, DIAPH3, RPL23, NUCKS1, TPM4, THOC2, CDH13, AGAP1, PSD3, AKT3, NPM1, TNIP1, PFKP, GPBP1, ATP13A3, SFXN1, CREBRF, TPM1, CKAP5, RPS2, TBC1D5, AFF3, SRP54, MAP3K2

Decreased expression (100):
GAPDH, FN1, VCL, FTH1, IGFBP3, IER3, FTL, EGR1, GLIS3, TMSB10, EPAS1, BICC1, NABP1, ZSWIM6, LOC112694756, HLA-B, KYNU, NDRG1, EIF1, CTSD, IQCJ-SCHIP1, LDHA, LOX, PALLD, IFIT2,
HMGA2, RIGI, SLC38A2, GNB1, ATP2B1, SOD2, PHLDA1, AHNAK, PHLDB2, EXT1, HLA-A, INTS6, NCOA7, COL6A3, ANXA2, CD44, QKI, PPARD, P4HA2, AKAP12, UBC, TXNIP, TGFBI, ERO1A, WSB1,
PNRC1, ICAM1, PLIN2, SMURF2, CLIC4, IFITM3, NHS, EEF2, NR3C1, PAPPA, C3, VDAC1, PGK1, ENO2, IFIT3, CDK17, MARCKS, PKM, PALM2AKAP2, GFPT2, CANX, WTAP, ACTG1, ITGA3, HSP90B1,
RALY, DIAPH2, NTN4, CITED2, RAB7A, ZBTB38, SP100, CTSB, GOPC, FRMD4A, ETS1, HSPA5, THBS2, PDLIM5, TRIM55, NFIL3, GRN, PMP22, PLOD2, PPFIBP1, RYBP, PDE4D, TUBB, WASF2, OSMR
